# LJP008 PC3 24H-entinostat-0.12

Organism: Homo sapiens
Source: Enrichr library LINCS L1000 Chem Pert
Set type: genes differentially expressed after treatment with a drug or compound
Resource: https://clue.io/

Up-regulated or higher (64):
- ADAMTS5 (ADAM metallopeptidase with thrombospondin type 1 motif 5)
- AKAP12 (A-kinase anchoring protein 12)
- ALOX5AP (arachidonate 5-lipoxygenase activating protein)
- ANXA2 (annexin A2)
- AOC1 (amine oxidase copper containing 1)
- AREG (amphiregulin)
- ATP2B1 (ATPase plasma membrane Ca2+ transporting 1)
- BAG3 (BAG cochaperone 3)
- BHLHE40 (basic helix-loop-helix family member e40)
- CCDC92 (coiled-coil domain containing 92)
- CDKN1A (cyclin dependent kinase inhibitor 1A)
- CHST15 (carbohydrate sulfotransferase 15)
- CLIC4 (CLIC family member 4)
- CXCL8 (C-X-C motif chemokine ligand 8)
- CYBB (cytochrome b-245 beta chain)
- DSC2 (desmocollin 2)
- DUSP6 (dual specificity phosphatase 6)
- EFNB2 (ephrin B2)
- EMP1 (epithelial membrane protein 1)
- EREG (epiregulin)
- FAR2 (fatty acyl-CoA reductase 2)
- FOLR1 (folate receptor alpha)
- FZD5 (frizzled class receptor 5)
- GLIPR1 (GLI pathogenesis related 1)
- H2AC6 (H2A clustered histone 6)
- HMOX1 (heme oxygenase 1)
- IER3 (immediate early response 3)
- IFI27 (interferon alpha inducible protein 27)
- IFI6 (interferon alpha inducible protein 6)
- IL13RA2 (interleukin 13 receptor subunit alpha 2)
- IL1B (interleukin 1 beta)
- IL1RN (interleukin 1 receptor antagonist)
- IL32 (interleukin 32)
- KLF4 (KLF transcription factor 4)
- KRAS (KRas proto-oncogene, GTPase)
- KRT17 (keratin 17)
- LAMB3 (laminin subunit beta 3)
- LGALS4 (galectin 4)
- MAPKAPK5 (MAPK activated protein kinase 5)
- MARCKS (myristoylated alanine rich protein kinase C substrate)
- MMD (monocyte to macrophage differentiation associated)
- NDRG1 (N-myc downstream regulated 1)
- PALLD (palladin, cytoskeletal associated protein)
- PCK1 (phosphoenolpyruvate carboxykinase 1)
- PDE4B (phosphodiesterase 4B)
- PHLDA1 (pleckstrin homology like domain family A member 1)
- PI3 (peptidase inhibitor 3)
- PLAUR (plasminogen activator, urokinase receptor)
- PNMA2 (PNMA family member 2)
- PPBP (pro-platelet basic protein)
- PSIP1 (PC4 and SRSF1 interacting protein 1)
- RIMS3 (regulating synaptic membrane exocytosis 3)
- RPS6KA1 (ribosomal protein S6 kinase A1)
- RRAS (RAS related)
- S100A12 (S100 calcium binding protein A12)
- S100P (S100 calcium binding protein P)
- SCNN1A (sodium channel epithelial 1 subunit alpha)
- SEL1L3 (SEL1L family member 3)
- SERPINB2 (serpin family B member 2)
- SLC16A1 (solute carrier family 16 member 1)
- SULT1C2 (sulfotransferase family 1C member 2)
- TNFAIP6 (TNF alpha induced protein 6)
- UPP1 (uridine phosphorylase 1)
- VNN1 (vanin 1)

Down-regulated or lower (13):
- IFRD2 (interferon related developmental regulator 2)
- TSPYL5 (TSPY like 5)
- PDLIM1 (PDZ and LIM domain 1)
- NETO2 (neuropilin and tolloid like 2)
- RPS4Y1 (ribosomal protein S4 Y-linked 1)
- LXN (latexin)
- MYCBP (MYC binding protein)
- AUTS2 (activator of transcription and developmental regulator AUTS2)
- GNAS (GNAS complex locus)
- SFRP1 (secreted frizzled related protein 1)
- IGHM (immunoglobulin heavy constant mu)
- HOXA10 (homeobox A10)
- NUSAP1 (nucleolar and spindle associated protein 1)
